Gene list: PSKH1
Species: Homo sapiens
Database: Harmonizome dataset LINCS L1000 CMAP CRISPR Knockout Consensus Signatures
Description: protein serine kinase H1.  (NCBI Entrez Gene Database, 5681)
Link: https://ncbi.nlm.nih.gov/gene/5681
Set type: gene perturbation
Association: gene-gene associations by differential expression of gene A following perturbation of gene B
Measurement: gene expression by L1000 assay

Increased expression (250):
PCNA, CA12, TIMM9, OXA1L, KCNJ15, ENPP2, WFDC1, AOC1, TXNDC9, SRGN, ATG3, PSMD10, LAMP5, HOXB6, CEMIP, DDX10, SMYD3, KIF20A, L1CAM, S100P, HILPDA, IGFBP4, EVI2A, RGS10, SPATS2L,
TFF1, RAB33A, HPGD, MAL, TYMS, CHGB, HEY1, GJA1, WNT5A, RAI14, EGLN3, ATP5MJ, RFTN1, GALC, CREB3L1, ENOPH1, VAMP8, SERPINH1, ENO2, PLOD2, LRRN3, HTRA1, TFF3, MRPL48, RRBP1,
VCAM1, NQO1, ATP5MC1, DDX42, POPDC3, LIMCH1, SLC25A46, DLEU1, EEF1D, FGFR3, IGBP1, SH3YL1, UPK1B, ADCY9, CRELD2, CDKN3, BASP1, SLC25A6, AGRN, APEX1, COX7A2L, LTBP1, LPAR1, TRPA1, NDUFB5,
BAMBI, CDC42EP3, PTPRM, OLFML2A, NUP85, THY1, MAN1C1, PCLAF, IVNS1ABP, VOPP1, PDE8A, PRSS12, MPC1, CAMK2N1, ABCC3, LAMB1, TBX2, BACE1, PUDP, ZNF395, CDH11, FOXF1, LOXL2, TWIST1, BICC1,
FXYD2, BZW2, IMPDH2, NTS, TNS3, SMC1A, MCM6, SNHG32, TMEM243, IDH2, MYCN, DNAJC15, CTSH, ADCY1, PTCH1, UBAP2, HOXB7, LRPPRC, ATP5F1C, RPS5, LITAF, SNX5, MMP11, OLFML2B, NR2F2,
CLNS1A, THSD7A, DHRS9, BPHL, NAT1, PLK1, CUTA, GMDS, SNCAIP, SLC3A1, VEGFA, PCGF2, ABCG1, TMEM176A, EPHB2, ARNT2, RPL14, COMMD8, H2AC6, FARP1, CCNB1IP1, OSBPL3, FBLN1, SNX11, PRP4K,
PIGR, MRPL58, MYRF, NUSAP1, USP48, TCN1, AP5M1, CNOT4, SULT1C2, H2AC25, TAF12, ATP5IF1, PLPPR4, PRPS1, ANKMY2, ARL3, CD248, PLIN2, FSCN1, PRPF4, CA9, MS4A3, CTSC, HOXB5, KAZN,
BATF, BAX, SLC2A1, COPS4, PODXL, HERC1, KRT20, H2AZ2, NNMT, ENTPD1, ANAPC15, RRM2, SNAPC5, GPRC5A, EAF2, AMMECR1, DTX4, GINS2, ADSL, SMAD6, MID1, ARMCX6, MEIS1, ADAM28, TGFB1I1,
EIF3H, TIMM8B, CDH6, NEFH, SEC11A, TPCN1, THG1L, LOX, SDC2, DDIT3, FA2H, PGF, CEACAM5, TNC, AVPI1, COL5A1, BCL3, MUC5B, PLXNA3, SUMO3, CZIB, FBP1, NELL1, STUB1, P2RY2,
MRPS16, PDGFD, XRCC1, ARHGEF10, FOXD1, PRDX2, IGFBP5, PKM, ADORA2B, CSRP3, PNMA8A, NSA2, EXT1, AOPEP, POLR3B, BHMT, POLR1D, DPH5, LY86, KCNN4, CALML4, COL21A1, DUOX2, GSTT2, CPSF1

Decreased expression (250):
AZGP1 FABP4 TM4SF1 HMGCS1 CFB ADH1B CD36 ARID4A SOX11 POLR2D ALB ID4 G0S2 KRT14 S100A8 CDO1 MMP7 KANK1 RPS4Y1 SIRT3 RNPS1 LEF1 STK26 CHI3L1 IFITM3
GSTA1 FGF13 EIF1AY SNX10 ADGRG2 CHRDL1 SYBU C1S HLA-B APOA1 AQP9 DUSP1 MT1M LSM5 BEX4 PEG3 PTPRE APLP2 KRT5 MT1X ZBTB20 CES1 KLF2 SC5D CAV1
BTG2 MGP CDH2 HECA IRS2 HLA-C VTCN1 ABCA8 ALDH1A1 ADIPOQ GLUL LYN RXYLT1 EIF5A LYPD1 AOX1 IFRD2 VIM KRT19 CNN3 SERPING1 SAT1 GNAS CSGALNACT1 NIBAN1
FGF9 KRAS PLIN1 KRT15 SORBS2 DENND5A FHL1 WT1 STK32B GAS1 GGH SORBS1 DNTT IQGAP2 ATF3 SERPINA3 TMSB15A NRN1 GSAP SYNM PERP RARRES2 EFNA1 F3 ANXA1
ATP6V0E2 THBS4 CFI CRYAB APOB MSMO1 FMO2 C5AR1 CSTA CLU VPS4B TGIF1 PLAAT1 MAFB ABHD2 NCOA2 NSG1 ACKR1 EMP1 KDM5D GPC3 CD81 NDFIP1 CST3 TFPI
SERPINA5 APOBEC3A FAM169A RTN4 G3BP1 PIP SDCBP WEE1 STK10 C1RL PRKAR2B CTSZ SFRP1 CD163 LTF BEX3 KRT18 MSN CPB2 CD99 ITGA6 NRIP3 IFITM2 PTGIS CFD
TIMP1 RIPOR2 SLC16A1 YPEL1 ACSS3 PXDN MACF1 PALMD CAB39 OAT E2F2 FABP7 ENAH SH3BGRL3 IL32 AOC3 CCNA2 GIMAP6 PRSS8 GPX3 PPP2CB YBX3 MPDU1 SPARCL1 CPB1
HSD17B6 MCL1 TOR1A ZBTB10 SELENBP1 DEFB1 UGT2B28 DHCR24 MRPS30 UGT2B4 FGG SGK1 S100A10 MFAP5 RIGI ZSCAN18 ABAT POR ERG OGN RAB7A NADK HLA-F COL14A1 TSC22D2
ITIH3 GRN CRABP2 PICALM C1R ASPH SAMD9 APOA2 HSD11B1 RTN1 FBXO21 LECT2 TNXB HERC5 TCF7L2 ITGAM CD164 NR0B1 HERC6 TXNRD1 PLA2G2A MYH11 OAZ1 CD52 ABHD3
RUNX1 TFPI2 NTRK2 GABARAPL1 SLC67A1 RGL1 PON3 CYP4F3 APOD SPRY1 IFI16 RNF130 CDKN1A KMO DPYSL3 CYP3A4 CAPRIN1 NOTCH2 GSTA4 ADH1C GAS7 IFI27 IGLL1 CEBPB MAN2A1
